# CPC020 HT29 6H-rythmol-10.0

Organism: Homo sapiens
Source: Enrichr library LINCS L1000 Chem Pert
Set type: genes differentially expressed after treatment with a drug or compound
Resource: https://clue.io/

Up-regulated or higher (6):
- CAD (carbamoyl-phosphate synthetase 2, aspartate transcarbamylase, and dihydroorotase)
- DPF2 (double PHD fingers 2)
- KCNK7 (potassium two pore domain channel subfamily K member 7)
- NOTCH1 (notch receptor 1)
- PCBD1 (pterin-4 alpha-carbinolamine dehydratase 1)
- POU4F2 (POU class 4 homeobox 2)

Down-regulated or lower (2):
- ERBB3 (erb-b2 receptor tyrosine kinase 3)
- ESRP2 (epithelial splicing regulatory protein 2)
